Gene set: VSIG10L
Species: Homo sapiens
Database: Harmonizome dataset LINCS L1000 CMAP CRISPR Knockout Consensus Signatures
Description: V-set and immunoglobulin domain containing 10 like (NCBI Entrez Gene Database, 147645)
Link: https://ncbi.nlm.nih.gov/gene/147645
Set type: gene perturbation
Association: gene-gene associations by differential expression of gene A following perturbation of gene B
Measurement: gene expression by L1000 assay

Increased expression (250):
SYNGR3, RPS4Y1, IFRD2, CA2, PI3, FGFR3, MAL, SLC4A4, LGALS13, GPR171, CD59, MDFIC, FOLR1, PUF60, LRRN3, GPR65, PSAT1, S100A7, MRPS16, ID3, SLC16A1, EDNRB, RBM34, GOLT1B, SAMSN1,
KRT15, CLNS1A, L1CAM, HSPA4, TFDP1, RUVBL1, CLEC2D, PDE4B, CCL4, HACD3, GLOD4, PSMC3, CYTIP, MAGEA4, RHOA, MAT2B, ATG5, DAZAP2, GRAMD2B, ARNT2, OXTR, EIF4EBP1, UGT2B28, EIF1AY, AMDHD2,
IL2RA, MAGEA1, CLIC3, GBP1, BTG3, MAMLD1, B2M, DOK5, EDN3, CD40, CCT5, PRF1, JPT1, ADK, SST, POSTN, ELL2, SPINK5, SELENOT, PGAM1, ENPP2, MT2A, CD53, ADI1, SET,
ASH2L, CNN2, GSTA1, AKR1B10, RHOF, PITX1, TMEM255A, TATDN2, SERPINB1, CFI, PDK4, SMC2, KRT13, TANK, RFC2, SPON1, LTF, HSPA13, ANXA1, STOM, POU4F1, TFPI, HPD, PMP2, SLC39A14,
PRDX6, HSP90AA1, DMD, IL2RB, ACSF2, TGFBR2, PIGB, NHERF1, BBOX1, ACAA1, TPK1, CD70, MAGEA3, CRABP2, GNLY, SUMO3, EEF1A2, LASP1, IFI16, TPI1, PCK1, ITK, BCAT1, CCT8, AK2,
AURKB, HSPA6, PPP2R2B, ANOS1, MYBL2, MMP12, MAP3K7CL, CSPG5, KRT16, S100B, MKNK1, S100A10, YIPF5, FABP1, ANXA3, MT1HL1, NT5DC2, MT1H, PCBP2, HLA-DPA1, SHOX2, EFEMP1, BIRC5, CDK2, KCNJ16,
IFITM3, CXCL6, CNBP, FANCG, ARPC5, DAXX, KIFAP3, CX3CL1, GGH, S100A9, GRIA2, ALDOA, SERPINB4, NUDT21, TCP1, ACAA2, GNA13, LAPTM4B, SLC2A5, IFITM2, FXYD5, U2AF1, TM4SF1, PLP1, GCH1,
ATAD2, TFF1, LOX, ABCB1, GATM, EAPP, TRAM1, ASF1B, RANBP1, ABCF2, MYO1C, ETFB, CYBRD1, CLTB, DIRAS3, STMN2, GPI, CD96, PSMB1, RNF14, PRMT5, IL17RB, GPD1L, FGF2, CKS1B,
DONSON, MBIP, ADPRM, GABPA, DAD1, NSG1, ETFA, DFFA, BTF3P11, PRKD3, ADAMTS3, C4BPB, CRABP1, CYP11A1, PAFAH1B3, GAP43, CLDND1, SPCS1, CDCA3, PON3, YWHAQ, MT1F, FCGBP, SPRR1A, ILF2,
SLC17A6, CDO1, PAICS, SP140, PRKCA, TAF7, TMEFF1, NPM1, SSR1, KLRB1, PTPRZ1, RAN, PGD, KDM5D, XPO7, DPYS, PXMP2, TLR4, PRKACA, DDX11, PTTG1IP, ATP5F1B, GNAS, UXT, LIG1

Decreased expression (249):
USP7, TPSAB1, GPNMB, AGR2, MBL2, EFNB2, FN1, ENC1, ZDHHC6, MAP7, DEGS1, XIC, NOTCH2NLA, GNA11, NFAT5, PTK2B, SYNE1, JAG1, KLHL21, SLC26A2, APOD, MAOA, TOX3, MLPH, PROM1,
DKK1, IPO13, SERINC5, CTSH, CLGN, WASL, ARHGAP29, DACH1, EPCAM, LSM5, KMT5B, IFI6, MID1, DPYSL2, CTBP2, STK26, CTNND1, PTK2, KIAA0930, BTG1, GDF15, MED13L, FASN, CDK13, CSTA,
ACSL1, SLC44A4, DGKZ, EXPH5, MYB, SEMA3C, TNFAIP3, SYT1, BBX, BRD2, ARID1A, DKFZP586I1420, SLC25A14, NKX3-1, NOTCH1, JMJD1C, PDP1, PRUNE2, RAPSN, TPPP3, NFKBIE, DAPK1, CYP1B1, SOX9, ABHD2,
GUCY1A1, TBC1D8, MGP, GADD45A, CTSD, ALCAM, QPCT, TACC2, CHRDL1, BIK, SPON2, HERC6, ZCCHC14, ZBTB18, ACSL3, NEBL, IER5, TOB1, SUCO, TMC5, NUPR1, GPX2, ANO10, RPRD2, MMP7,
RAP2A, IDH2, TUFT1, C1orf115, SH3BP4, PPP3CA, AFF1, ALDH1A3, TRPM4, KCNS3, MYH11, PRKCB, STK39, SHTN1, KLF10, EPHX1, IL1R1, ZBTB38, JUNB, GRHL2, SPOCK1, MRTFB, TRIM8, STEAP1, INTS6,
NPY, ASRGL1, MFHAS1, PLA2G7, SMURF2, TUBA1A, TGM2, STAG2, PRKACB, CA12, TM9SF3, SLC19A2, RRAGD, HIPK1, HOXC6, GSDME, HOXC10, SFRP4, TSPYL5, EDNRA, NVL, INPP5A, TCF4, GOLIM4, ACSL5,
ERMP1, ARMCX1, PUDP, FOSB, EHF, EPHA4, ABCG1, ENPP1, PLN, IFI27, CD9, GEM, PDLIM3, TMEM260, SPINK2, COCH, ZBTB7A, SMC1A, PDPK1, MICAL2, BLTP1, COBL, CLEC3B, KRT19, PER2,
MYO6, IQCK, SIK1, MIOS, COX7A1, FTH1, KLF5, IRS1, ALDH1A2, TOB2, AVL9, SH3BGRL, LDAF1, ADGRF5, NOTCH2, ICA1, ZNF124, CROCCP2, AGAP1, G0S2, GAA, APPBP2, HTRA1, LITAF, SVIL,
KAZN, RUFY3, CP, SGMS1, PFDN4, CHMP3, HERC1, TUBGCP3, KDM6A, NAV3, LTBP2, OTUD4, DDX3X, ADAM9, ADIRF, ZNF91, HAUS2, DMBT1, INAVA, LMNA, SLC7A8, MSMB, KLHL24, RAB40B, DDAH1,
OPN3, EML3, GULP1, KDM5A, RIPK4, RBM15, PIP5K1C, AKR1C3, ARHGAP22, PHF20, MOK, ATP8B1, THUMPD1, RIN2, DIAPH2, LIMCH1, SSH1, TMEM164, ELF5, FBXW12, PPP2R5E, NPIPA1, NPDC1, CDH1
